Organism: Homo sapiens
Source: Harmonizome dataset CMAP Signatures of Differentially Expressed Genes for Small Molecules
Set type: small molecule perturbation
Association: gene-small molecule associations by differential expression of gene following small molecule perturbation
Measurement: gene expression by microarray

Increased expression (100):
- CD4 (CD4 molecule)
- MDFIC (MyoD family inhibitor domain containing)
- MAPK10 (mitogen-activated protein kinase 10)
- ST8SIA3 (ST8 alpha-N-acetyl-neuraminide alpha-2,8-sialyltransferase 3)
- FSCN3 (fascin actin-bundling protein 3)
- CLDN17 (claudin 17)
- CDH5 (cadherin 5)
- HBZ (hemoglobin subunit zeta)
- DDN (dendrin)
- ALB (albumin)
- FGB (fibrinogen beta chain)
- MMP11 (matrix metallopeptidase 11)
- GJA8 (gap junction protein alpha 8)
- DRD2 (dopamine receptor D2)
- DIAPH2 (diaphanous related formin 2)
- CACNA1D (calcium voltage-gated channel subunit alpha1 D)
- KYNU (kynureninase)
- ARHGAP35 (Rho GTPase activating protein 35)
- ATP9A (ATPase phospholipid transporting 9A)
- CHRNA9 (cholinergic receptor nicotinic alpha 9 subunit)
- CREB3L1 (cAMP responsive element binding protein 3 like 1)
- MMP9 (matrix metallopeptidase 9)
- ELK1 (ETS transcription factor ELK1)
- XAF1 (XIAP associated factor 1)
- CHST5 (carbohydrate sulfotransferase 5)
- CNGB3 (cyclic nucleotide gated channel subunit beta 3)
- IRX5 (iroquois homeobox 5)
- CEP135 (centrosomal protein 135)
- SIGLEC8 (sialic acid binding Ig like lectin 8)
- DCTN1 (dynactin subunit 1)
- ZNF224 (zinc finger protein 224)
- FBXW10B (F-box and WD repeat domain containing 10B)
- ARHGEF15 (Rho guanine nucleotide exchange factor 15)
- DTX3 (deltex E3 ubiquitin ligase 3)
- ONECUT2 (one cut homeobox 2)
- ATN1 (atrophin 1)
- CXCR2 (C-X-C motif chemokine receptor 2)
- ZNF287 (zinc finger protein 287)
- ZPR1P1 (ZPR1 pseudogene 1)
- TRA (T cell receptor alpha locus)
- ESRRG (estrogen related receptor gamma)
- ZFHX2 (zinc finger homeobox 2)
- MYRIP (myosin VIIA and Rab interacting protein)
- DAPK3 (death associated protein kinase 3)
- ZNF334 (zinc finger protein 334)
- RUNX1 (RUNX family transcription factor 1)
- CUBN (cubilin)
- MTSS2 (MTSS I-BAR domain containing 2)
- XCR1 (X-C motif chemokine receptor 1)
- PTPRR (protein tyrosine phosphatase receptor type R)
- SLC5A2 (solute carrier family 5 member 2)
- CD58 (CD58 molecule)
- ITGB3 (integrin subunit beta 3)
- EGOT (eosinophil granule ontogeny transcript)
- GP1BA (glycoprotein Ib platelet subunit alpha)
- DNMT3A (DNA methyltransferase 3 alpha)
- CRHR2 (corticotropin releasing hormone receptor 2)
- COQ7 (coenzyme Q7, hydroxylase)
- BUB1 (BUB1 mitotic checkpoint serine/threonine kinase)
- SLCO1A2 (solute carrier organic anion transporter family member 1A2)
- DNAJC4 (DnaJ heat shock protein family (Hsp40) member C4)
- LEF1 (lymphoid enhancer binding factor 1)
- MIR622 (microRNA 622)
- PLAG1 (PLAG1 zinc finger)
- ARHGEF38 (Rho guanine nucleotide exchange factor 38)
- DHX34 (DExH-box helicase 34)
- GPD1 (glycerol-3-phosphate dehydrogenase 1)
- PRSS50 (serine protease 50)
- RGS10 (regulator of G protein signaling 10)
- ECM1 (extracellular matrix protein 1)
- KIFC3 (kinesin family member C3)
- MYT1 (myelin transcription factor 1)
- ADAM23 (ADAM metallopeptidase domain 23)
- SLA (Src like adaptor)
- SLCO2B1 (solute carrier organic anion transporter family member 2B1)
- RNF126P1 (ring finger protein 126 pseudogene 1)
- ACOT11 (acyl-CoA thioesterase 11)
- LRP2 (LDL receptor related protein 2)
- ABCB1 (ATP binding cassette subfamily B member 1)
- DRP2 (dystrophin related protein 2)
- PSORS1C1 (psoriasis susceptibility 1 candidate 1)
- TNFSF4 (TNF superfamily member 4)
- WDR25 (WD repeat domain 25)
- ICAM1 (intercellular adhesion molecule 1)
- MYBPC3 (myosin binding protein C3)
- MTHFR (methylenetetrahydrofolate reductase)
- RHBG (Rh family B glycoprotein)
- DOCK10 (dedicator of cytokinesis 10)
- PTGDR2 (prostaglandin D2 receptor 2)
- ABCC6 (ATP binding cassette subfamily C member 6)
- PPARD (peroxisome proliferator activated receptor delta)
- CABP1 (calcium binding protein 1)
- RETREG1 (reticulophagy regulator 1)
- FMO5 (flavin containing dimethylaniline monoxygenase 5)
- REL (REL proto-oncogene, NF-kB subunit)
- UNC93A (unc-93 homolog A)
- APC2 (APC regulator of Wnt signaling pathway 2)
- GPRIN2 (G protein regulated inducer of neurite outgrowth 2)
- CARTPT (CART prepropeptide)
- ST6GALNAC2 (ST6 N-acetylgalactosaminide alpha-2,6-sialyltransferase 2)

Decreased expression (99):
ABCA3, ABHD17B, ACVR2B, ADGRF1, APH1B, ASPSCR1, ATF7IP2, BAG4, BAK1, BTC, CCDC85C, CDC42EP1, CDH7, CDK3, CDT1, CEP112, CFAP69, CHMP6, CHRNB1, CLUHP3, CPED1, CSF1R, CTNNBL1, DENND4A, ECE1,
ELOVL4, EPHA4, ERCC5, ETAA1, ETS1, EVPL, FAM53B, FHIP2B, FHOD1, GALE, GLS2, GPATCH1, GRAMD4, GTF2F2, H2AJ, HAUS6, HNRNPA3P1, HOMER2, HOXA1, HOXA4, IFI6, IL7, JCAD, KATNIP, KIAA0753,
KLF7, KLK5, LMO7, LRRC37A3, MACF1, MAPK12, MAPK3, MFSD11, MNX1, MRM1, MTHFD2L, MYO1E, NINJ1, NOD1, OR2F1, PALMD, PIM2, PRR15L, PYCR3, RFNG, RHOBTB2, RPL23AP32, RPP25, RUSC2, SIRT6,
SLC16A2, SLC3A1, SMARCD3, SNTA1, SOD3, SSBP3, STBD1, STIM1, STX5, TAGLN3, TRAPPC2, TSC22D4, UEVLD, UNC119, WNT7A, XYLT2, ZBTB48, ZNF137P, ZNF197, ZNF253, ZNF254, ZNF37BP, ZNF668, ZNF862

Gene list: flufenamic acid-5059
